# Lipoic acid_SW 900

Organism: Homo sapiens
Source: Harmonizome dataset Tahoe Therapeutics Tahoe 100M Perturbation Atlas
Set type: drug perturbation
Association: gene-drug perturbation associations by differential expression of gene following drug perturbation
Measurement: gene expression by RNA-seq

Lipoic acid perturbation in SW 900 cell line (Tahoe Therapeutics)

Increased expression (100):
- APLP2 (amyloid beta precursor like protein 2)
- HIVEP2 (HIVEP zinc finger 2)
- ITGA2 (integrin subunit alpha 2)
- CRIM1 (cysteine rich transmembrane BMP regulator 1)
- GBE1 (1,4-alpha-glucan branching enzyme 1)
- PLOD2 (procollagen-lysine,2-oxoglutarate 5-dioxygenase 2)
- ATP2B1 (ATPase plasma membrane Ca2+ transporting 1)
- ZSWIM6 (zinc finger SWIM-type containing 6)
- ASPH (aspartate beta-hydroxylase)
- STC2 (stanniocalcin 2)
- P4HA1 (prolyl 4-hydroxylase subunit alpha 1)
- EFNA5 (ephrin A5)
- SLC2A3 (solute carrier family 2 member 3)
- SVIL (supervillin)
- SLC5A3 (solute carrier family 5 member 3)
- FNDC3B (fibronectin type III domain containing 3B)
- BNIP3L (BCL2 interacting protein 3 like)
- INTS6 (integrator complex subunit 6)
- NFATC2 (nuclear factor of activated T cells 2)
- CDH11 (cadherin 11)
- EREG (epiregulin)
- SEPTIN9 (septin 9)
- CAMK1D (calcium/calmodulin dependent protein kinase ID)
- EMP1 (epithelial membrane protein 1)
- NPM1 (nucleophosmin 1)
- VEGFA (vascular endothelial growth factor A)
- IGFBP3 (insulin like growth factor binding protein 3)
- PITPNC1 (phosphatidylinositol transfer protein cytoplasmic 1)
- RAI14 (retinoic acid induced 14)
- GPRC5A (G protein-coupled receptor class C group 5 member A)
- NR3C1 (nuclear receptor subfamily 3 group C member 1)
- TMF1 (TATA element modulatory factor 1)
- TIPARP (TCDD inducible poly(ADP-ribose) polymerase)
- ANKRD28 (ankyrin repeat domain 28)
- LIMCH1 (LIM and calponin homology domains 1)
- LTBP1 (latent transforming growth factor beta binding protein 1)
- PDLIM5 (PDZ and LIM domain 5)
- PCBP2 (poly(rC) binding protein 2)
- SEMA4A (semaphorin 4A)
- DCBLD2 (discoidin, CUB and LCCL domain containing 2)
- FAT1 (FAT atypical cadherin 1)
- PAPOLA (poly(A) polymerase alpha)
- CAPZA2 (capping actin protein of muscle Z-line subunit alpha 2)
- ZMIZ1 (zinc finger MIZ-type containing 1)
- GPC6 (glypican 6)
- PPP1R15A (protein phosphatase 1 regulatory subunit 15A)
- AGAP1 (ArfGAP with GTPase domain, ankyrin repeat and PH domain 1)
- ELL2 (elongation factor for RNA polymerase II 2)
- DOCK5 (dedicator of cytokinesis 5)
- NDRG1 (N-myc downstream regulated 1)
- SHB (SH2 domain containing adaptor protein B)
- HSP90AA1 (heat shock protein 90 alpha family class A member 1)
- TPM3 (tropomyosin 3)
- CSGALNACT2 (chondroitin sulfate N-acetylgalactosaminyltransferase 2)
- CTNNB1 (catenin beta 1)
- FOSB (FosB proto-oncogene, AP-1 transcription factor subunit)
- PTK2 (protein tyrosine kinase 2)
- CNIH3 (cornichon family AMPA receptor auxiliary protein 3)
- LRRC23 (leucine rich repeat containing 23)
- ZNRF1 (zinc and ring finger 1)
- IL6ST (interleukin 6 cytokine family signal transducer)
- RFX2 (regulatory factor X2)
- ARIH1 (ariadne RBR E3 ubiquitin protein ligase 1)
- WWTR1 (WW domain containing transcription regulator 1)
- COPA (coat protein complex I subunit alpha)
- VMP1 (vacuole membrane protein 1)
- KDM4C (lysine demethylase 4C)
- FRY (FRY microtubule binding protein)
- TUFT1 (tuftelin 1)
- MXD1 (MAX dimerization protein 1)
- MCL1 (MCL1 apoptosis regulator, BCL2 family member)
- HUWE1 (HECT, UBA and WWE domain containing E3 ubiquitin protein ligase 1)
- PHLDA1 (pleckstrin homology like domain family A member 1)
- ARHGAP42 (Rho GTPase activating protein 42)
- RUNX1 (RUNX family transcription factor 1)
- POU2F2 (POU class 2 homeobox 2)
- FERMT2 (FERM domain containing kindlin 2)
- FOS (Fos proto-oncogene, AP-1 transcription factor subunit)
- NR4A1 (nuclear receptor subfamily 4 group A member 1)
- CADM1 (cell adhesion molecule 1)
- PAG1 (phosphoprotein membrane anchor with glycosphingolipid microdomains 1)
- ERRFI1 (ERBB receptor feedback inhibitor 1)
- ARF4 (ARF GTPase 4)
- CSNK1A1 (casein kinase 1 alpha 1)
- SFPQ (splicing factor proline and glutamine rich)
- MBD5 (methyl-CpG binding domain protein 5)
- GPATCH2L (G-patch domain containing 2 like)
- CCNL1 (cyclin L1)
- AKAP12 (A-kinase anchoring protein 12)
- AGPAT4 (1-acylglycerol-3-phosphate O-acyltransferase 4)
- RCOR1 (REST corepressor 1)
- AGO2 (argonaute RISC catalytic component 2)
- FAM107B (family with sequence similarity 107 member B)
- MYADM (myeloid associated differentiation marker)
- RND3 (Rho family GTPase 3)
- FGF18 (fibroblast growth factor 18)
- PCM1 (pericentriolar material 1)
- IPMK (inositol polyphosphate multikinase)
- TBC1D8 (TBC1 domain family member 8)
- KDM3B (lysine demethylase 3B)

Decreased expression (100):
- CYP1B1 (cytochrome P450 family 1 subfamily B member 1)
- PTGS2 (prostaglandin-endoperoxide synthase 2)
- TMSB10 (thymosin beta 10)
- HLA-B (major histocompatibility complex, class I, B)
- PTMA (prothymosin alpha)
- IFI27 (interferon alpha inducible protein 27)
- FN1 (fibronectin 1)
- HSP90B1 (heat shock protein 90 beta family member 1)
- SQSTM1 (sequestosome 1)
- HSPA5 (heat shock protein family A (Hsp70) member 5)
- TMSB4X (thymosin beta 4 X-linked)
- S100A6 (S100 calcium binding protein A6)
- ITGA1 (integrin subunit alpha 1)
- TPT1 (tumor protein, translationally-controlled 1)
- SOX4 (SRY-box transcription factor 4)
- CANX (calnexin)
- FTL (ferritin light chain)
- CENPF (centromere protein F)
- RPL35A (ribosomal protein L35a)
- SYT1 (synaptotagmin 1)
- ZC3HAV1 (zinc finger CCCH-type containing, antiviral 1)
- VIM (vimentin)
- SCD (stearoyl-CoA desaturase)
- IER3 (immediate early response 3)
- ABCA1 (ATP binding cassette subfamily A member 1)
- KLHL5 (kelch like family member 5)
- GAPDH (glyceraldehyde-3-phosphate dehydrogenase)
- PLEKHA5 (pleckstrin homology domain containing A5)
- HLA-A (major histocompatibility complex, class I, A)
- LOC112694756 (uncharaterized LOC112694756)
- RPS21 (ribosomal protein S21)
- RAD21 (RAD21 cohesin complex component)
- LOC102724023 (glutamine amidotransferase class 1 domain containing 3B)
- POLR2A (RNA polymerase II subunit A)
- RBM25 (RNA binding motif protein 25)
- MKI67 (marker of proliferation Ki-67)
- ACTG1 (actin gamma 1)
- RPS24 (ribosomal protein S24)
- HIF1A (hypoxia inducible factor 1 subunit alpha)
- NUCKS1 (nuclear casein kinase and cyclin dependent kinase substrate 1)
- RRBP1 (ribosome binding protein 1)
- RPL38 (ribosomal protein L38)
- PLIN2 (perilipin 2)
- ZFP36L1 (ZFP36 like 1 zinc finger CCCH-type)
- ETV1 (ETS variant transcription factor 1)
- ZMYND8 (zinc finger MYND-type containing 8)
- DDX5 (DEAD-box helicase 5)
- ARID4B (AT-rich interaction domain 4B)
- TPI1 (triosephosphate isomerase 1)
- TOP2A (DNA topoisomerase II alpha)
- ARL6IP1 (ARL6 interacting reticulophagy regulator 1)
- GNAS (GNAS complex locus)
- S100A10 (S100 calcium binding protein A10)
- UBE2K (ubiquitin conjugating enzyme E2 K)
- RNF213 (ring finger protein 213)
- IRF2BP2 (interferon regulatory factor 2 binding protein 2)
- MAP4K4 (mitogen-activated protein kinase kinase kinase kinase 4)
- PGK1 (phosphoglycerate kinase 1)
- TMEM156 (transmembrane protein 156)
- VCL (vinculin)
- CXCL8 (C-X-C motif chemokine ligand 8)
- RPL31 (ribosomal protein L31)
- RBPJ (recombination signal binding protein for immunoglobulin kappa J region)
- ARF1 (ARF GTPase 1)
- WSB1 (WD repeat and SOCS box containing 1)
- PRRC2C (proline rich coiled-coil 2C)
- MAP1B (microtubule associated protein 1B)
- KHDRBS1 (KH RNA binding domain containing, signal transduction associated 1)
- ASPM (assembly factor for spindle microtubules)
- STAT1 (signal transducer and activator of transcription 1)
- ENO1 (enolase 1)
- NPEPPS (aminopeptidase puromycin sensitive)
- SLC38A1 (solute carrier family 38 member 1)
- RPLP1 (ribosomal protein lateral stalk subunit P1)
- HMGA1 (high mobility group AT-hook 1)
- ACTR2 (actin related protein 2)
- CTNND1 (catenin delta 1)
- KPNB1 (karyopherin subunit beta 1)
- EIF4A1 (eukaryotic translation initiation factor 4A1)
- FAF2 (Fas associated factor family member 2)
- P4HA2 (prolyl 4-hydroxylase subunit alpha 2)
- CALU (calumenin)
- NT5C2 (5'-nucleotidase, cytosolic II)
- YWHAB (tyrosine 3-monooxygenase/tryptophan 5-monooxygenase activation protein beta)
- IFI6 (interferon alpha inducible protein 6)
- RPL11 (ribosomal protein L11)
- SEPTIN7 (septin 7)
- LY6E (lymphocyte antigen 6 family member E)
- RPS27A (ribosomal protein S27a)
- SLC25A36 (solute carrier family 25 member 36)
- GNB1 (G protein subunit beta 1)
- KCNQ5 (potassium voltage-gated channel subfamily Q member 5)
- RPS8 (ribosomal protein S8)
- HNRNPH1 (heterogeneous nuclear ribonucleoprotein H1)
- OGA (O-GlcNAcase)
- BZW1 (basic leucine zipper and W2 domains 1)
- RPS29 (ribosomal protein S29)
- KDM3A (lysine demethylase 3A)
- RPL26 (ribosomal protein L26)
- CLTC (clathrin heavy chain)
